Oxaprozin_SW 1088
Homo sapiens, Harmonizome dataset Tahoe Therapeutics Tahoe 100M Perturbation Atlas

Oxaprozin perturbation in SW 1088 cell line (Tahoe Therapeutics)

Set type: drug perturbation
Association: gene-drug perturbation associations by differential expression of gene following drug perturbation
Measurement: gene expression by RNA-seq

Increased expression (100):
- TMSB10 (thymosin beta 10)
- CDH13 (cadherin 13)
- VIM (vimentin)
- COL6A3 (collagen type VI alpha 3 chain)
- ERRFI1 (ERBB receptor feedback inhibitor 1)
- DDX1 (DEAD-box helicase 1)
- HYCC1 (hyccin PI4KA lipid kinase complex subunit 1)
- CXCL8 (C-X-C motif chemokine ligand 8)
- HSPA5 (heat shock protein family A (Hsp70) member 5)
- TMEM158 (transmembrane protein 158)
- LOX (lysyl oxidase)
- SPAG9 (sperm associated antigen 9)
- AKAP9 (A-kinase anchoring protein 9)
- STC1 (stanniocalcin 1)
- RAB1A (RAB1A, member RAS oncogene family)
- FAM13A (family with sequence similarity 13 member A)
- NRXN3 (neurexin 3)
- COL1A2 (collagen type I alpha 2 chain)
- RPS16 (ribosomal protein S16)
- WASF2 (WASP family member 2)
- EFNA5 (ephrin A5)
- SPTBN1 (spectrin beta, non-erythrocytic 1)
- WSB1 (WD repeat and SOCS box containing 1)
- ERO1A (endoplasmic reticulum oxidoreductase 1 alpha)
- HELZ (helicase with zinc finger)
- F3 (coagulation factor III, tissue factor)
- TM4SF1 (transmembrane 4 L six family member 1)
- ITGA2 (integrin subunit alpha 2)
- RABGEF1 (RAB guanine nucleotide exchange factor 1)
- COL6A2 (collagen type VI alpha 2 chain)
- COG5 (component of oligomeric golgi complex 5)
- NPEPPS (aminopeptidase puromycin sensitive)
- ETS1 (ETS proto-oncogene 1, transcription factor)
- ATP13A3 (ATPase 13A3)
- ASPH (aspartate beta-hydroxylase)
- NCOR1 (nuclear receptor corepressor 1)
- RPL37A (ribosomal protein L37a)
- FHIP1A (FHF complex subunit HOOK interacting protein 1A)
- PGK1 (phosphoglycerate kinase 1)
- BACE2 (beta-secretase 2)
- LOXL2 (lysyl oxidase like 2)
- PDXDC1 (pyridoxal dependent decarboxylase domain containing 1)
- EIF1 (eukaryotic translation initiation factor 1)
- AHNAK (AHNAK nucleoprotein)
- COL7A1 (collagen type VII alpha 1 chain)
- IL6 (interleukin 6)
- CAPZA1 (capping actin protein of muscle Z-line subunit alpha 1)
- SAMD4A (sterile alpha motif domain containing 4A)
- IGFBP3 (insulin like growth factor binding protein 3)
- COL5A1 (collagen type V alpha 1 chain)
- RPL5 (ribosomal protein L5)
- LMAN1 (lectin, mannose binding 1)
- CD2AP (CD2 associated protein)
- TGFBI (transforming growth factor beta induced)
- TFPI2 (tissue factor pathway inhibitor 2)
- ADM (adrenomedullin)
- PHLDA1 (pleckstrin homology like domain family A member 1)
- CD55 (CD55 molecule (Cromer blood group))
- PRSS23 (serine protease 23)
- SERPINE2 (serpin family E member 2)
- TIMP3 (TIMP metallopeptidase inhibitor 3)
- PPFIBP1 (PPFIB scaffold protein 1)
- WDR43 (WD repeat domain 43)
- RBM39 (RNA binding motif protein 39)
- PYGL (glycogen phosphorylase L)
- MORC3 (MORC family CW-type zinc finger 3)
- CAPN2 (calpain 2)
- ABLIM3 (actin binding LIM protein family member 3)
- FBL (fibrillarin rRNA 2'-O-methyltransferase)
- KDM4C (lysine demethylase 4C)
- PPP2R2A (protein phosphatase 2 regulatory subunit Balpha)
- RND3 (Rho family GTPase 3)
- DDX39B (DExD-box helicase 39B)
- LAMB3 (laminin subunit beta 3)
- AKAP12 (A-kinase anchoring protein 12)
- KDM2A (lysine demethylase 2A)
- RAP1B (RAP1B, member of RAS oncogene family)
- UBE2H (ubiquitin conjugating enzyme E2 H)
- FBXW11 (F-box and WD repeat domain containing 11)
- CLINT1 (clathrin interactor 1)
- MMP12 (matrix metallopeptidase 12)
- IST1 (IST1 factor associated with ESCRT-III)
- WDFY2 (WD repeat and FYVE domain containing 2)
- TMEM41B (transmembrane protein 41B)
- MAP4K5 (mitogen-activated protein kinase kinase kinase kinase 5)
- PRRC2C (proline rich coiled-coil 2C)
- KCTD9 (potassium channel tetramerization domain containing 9)
- PAG1 (phosphoprotein membrane anchor with glycosphingolipid microdomains 1)
- P4HA2 (prolyl 4-hydroxylase subunit alpha 2)
- CA12 (carbonic anhydrase 12)
- VMP1 (vacuole membrane protein 1)
- SEC23A (SEC23 homolog A, COPII component)
- CDH11 (cadherin 11)
- EXOC4 (exocyst complex component 4)
- TSC22D2 (TSC22 domain family member 2)
- ENO1 (enolase 1)
- FBXO11 (F-box protein 11)
- NAP1L1 (nucleosome assembly protein 1 like 1)
- RPL36 (ribosomal protein L36)
- SCAMP1 (secretory carrier membrane protein 1)

Decreased expression (100):
GAPDH, MT2A, B2M, HLA-B, TOP2A, ZC3HAV1, H3-3B, RAD51B, MAP1B, RERE, NFAT5, KMT2E, HNRNPA2B1, ACTR2, SMYD3, CLIC4, HNRNPU, KCNMA1, IGFBP7, AFF4, PRELID2, HOOK2, GBE1, MEF2A, ZBTB20,
NBAS, MGAT5, RSF1, THRAP3, STAT1, ANKRD17, NALF1, EXT1, EXOC6B, STAT3, MBNL1, EGR1, NCOR2, MAML2, DCBLD2, SEPTIN7, MKI67, CALD1, WDPCP, ROBO2, TXNIP, PHF21A, ITFG1, PRPF40A, ARHGEF12,
RNF24, BTRC, RBM6, SERPINE1, ANLN, ARRDC3, VEGFA, CD44, CCNI, BCAR3, RPL11, HSP90AA1, TRIP12, TENT4A, EEF1A1, ANKHD1, AP2B1, FNBP1, MLLT10, ARL6IP1, TFDP2, RPL19, METTL15, HMGB1, AP3B1,
GFPT2, CXCL3, BNIP3L, SNX29, MIER1, ZNF292, FN1, GOLPH3, RPL26, NFIX, TNPO1, SDK1, PRKDC, GOLIM4, SMAD3, LCORL, MAML3, YTHDC1, PTN, MED13, RAPGEF6, LGALS1, HSP90B1, PAFAH1B1, OSBPL3
